# Vorinostat-Resistant Hct116 Vorinostat-Resistance Candidate GSE56788 8

Organism: Homo sapiens
Source: Enrichr library RNAseq Automatic GEO Signatures Human
Set type: genes differentially expressed between conditions of a GEO RNA-seq study

Up-regulated or higher (250):
ABHD5 ABTB2 ACTA2 ADRA2C AK3 ANKRD42 ANKRD46 AP2A1 APLP2 ARSD ASF1B ATF3 ATF5 ATG12 ATG2A ATP6AP1 ATP6V0D1 ATP6V1D ATP6V1E1 B2M BAG3 BCL2L11 BRD3OS BTG2 C6orf120
CA2 CABLES2 CASP7 CAVIN1 CBX4 CCND3 CD164 CD59 CDC34 CDC42EP3 CDIPT CDKN1A CDKN2B CDKN2D CEBPA CEMIP2 CHCHD7 CHPF2 COMMD1 CPE CPTP CRABP2 CRIP1 CRISPLD2 CTSV
DAP DAPK3 DDX24 DGCR2 DNAJA4 DNAJB11 DNAJC30 DNASE1 DOLK EFNB1 EFNB2 EHD1 EID2 ELP4 EMC7 ENDOG EPHB2 EPHB3 EPM2AIP1 EPPK1 EREG FAM222A FAM53C FAS FGFR3
FLNA FSCN1 FTL FURIN G3BP2 G6PD GABRQ GAS6 GATC GBA1 GLS GNS GPAA1 GPRC5A GPX1 GRIN1 GTF2B H1-2 H2AC25 H2AC6 H2AJ H2AX H2BC12 H2BC12L H2BC5
HEXIM1 HLA-A HLA-B HLA-C HLA-E HS6ST1 HSPA4L HSPB1 HSPB8 IER5 IFI30 IFT46 ILK ILRUN INTS5 ITGA2 JUN KIAA0513 KLHL29 KRT23 LAMA2 LINC00431 LRRC41 MAP1LC3B MAPRE2
MARCKSL1 MARVELD1 MED29 MELTF MFAP3L MFSD12 MGAT2 MICA MICB MOCS3 MPC1 MTRF1L MYBL1 MYL12A MYL6 NATD1 NCEH1 NDUFAF1 NDUFAF3 NEU1 NFE2L1 NKIRAS2 NKX3-1 NOP9 NPTXR
NRP1 NT5E NTSR1 OAT OGDH OPN3 ORMDL2 OSTM1 OVCA2 PABIR2 PANK2 PARM1 PGF PGRMC1 PHLDA3 PIGG PIGM PIK3R3 PIP4K2C PLK3 PLXNA3 PLXNB1 POLR2A POLR2L PPM1D
PREPL PRKACA RANBP6 RASGRF1 RBM15B RHBDD2 RNASEH2C RNF167 RPS6KB1 RRAGA RTL8C SAP18 SATB2 SDF4 SELENOW SEPHS2 SERPINB5 SERPINH1 SFN SH3BP5L SLC10A3 SLC12A2 SLC12A4 SLC16A10 SLC35B2
SLC36A1 SLC39A9 SLC9A1 SMCR8 SMG8 SNAP29 SNX19 SP6 SPAG9 SPATA2 SPRYD4 SRGAP3 SRP54 STAT3 STK17A SYTL2 TAX1BP3 TECPR2 TIGAR TMEM175 TMX4 TNFRSF10B TNFRSF10D TNFSF9 TOB1
TOX4 TP53 TP53INP2 TPRG1L TRAPPC1 TRIAP1 TSPAN3 TSPYL1 TSPYL4 TST TUBA4A TUFT1 TXNRD2 ULBP2 UROS UTP3 VASN VMP1 VPS18 WLS YBX3 ZFP41 ZMAT3 ZNF703 ZNHIT1

Down-regulated or lower (250):
AARS1, ABCC1, ABHD10, ACIN1, ACSS2, ACVR2B, ADGRF1, AFAP1, AGO1, AHCY, AHCYL1, ALDH1A3, ANO1, ANP32B, ANP32E, APPL1, ARFGEF2, ARHGAP18, ARHGAP19, ARHGEF2, ATF4, ATP1A3, ATP5MC2, ATP9A, AZIN1,
BAZ1B, BLTP3A, BOD1, BUB1B, C1QBP, CCNA2, CCNY, CDC27, CDCA7, CDCA7L, CDK5RAP2, CDK6, CFAP97, CIAO1, CLASP2, CMTR2, CNIH1, CS, CSE1L, CTBP1, CUL4B, CUTC, CYP24A1, CYP51A1, DAZAP2,
DBN1, DCLRE1A, DCTN4, DDB1, DDHD2, DDIT4, DDX21, DDX39A, DDX39B, DEK, DELE1, DLG1, DPY19L1, DROSHA, DSC2, ECPAS, EEF2, EEF2K, EHF, EIF3A, EIF3C, EIF3L, EIF4B, ENTREP3, EPB41,
EPRS1, EPS15, ERCC6L, ERLIN2, ERRFI1, ESD, EWSR1, EXOSC10, EXOSC8, FAF2, FAM168B, FECH, FNDC3A, FXR1, G2E3, G3BP1, GALE, GFPT1, GRB10, GRK6, GTF2H3, HARS2, HGS, HMBS, HMGXB4,
HNRNPA1, HNRNPD, HNRNPDL, HNRNPH3, HSPA13, HSPA9, HYOU1, IGF2BP2, IMPACT, INPP4B, INTS3, ITGB4, ITPRID2, IVNS1ABP, KAT5, KIF11, KIF15, KIF1C, KIF20B, KITLG, KLHL23, KLK6, KNL1, KRT18, LBR,
LMAN1, LMNB1, LONRF1, LYPLA1, LZTS2, M1AP, MATR3, MCM3, MCM7, MCRS1, METTL5, MIS18BP1, MLLT10, MORF4L1, MPHOSPH9, MRPL42, MRPS18B, MT2A, MTHFD1L, MTMR4, MVB12A, MYO19, NCAPH, NPM1, NPM3,
NSD2, NUCKS1, NUS1, PAPOLA, PCBD1, PEF1, PFAS, PHACTR2, PHLDB2, PKP2, PLAU, PM20D2, PNRC2, POLA1, POLD1, POLR2D, PPP1R26, PRF1, PRKCH, PSAT1, PSIP1, PUS7, R3HDM1, RAB8A, RAD23A,
RARG, RBMX, RBMXL1, RCC1, RDX, RNF20, RPLP0, RRM2, S100A14, SARS2, SASS6, SCO1, SHMT2, SHPRH, SINHCAF, SLC18B1, SLC25A24, SLC38A2, SLC39A10, SLC7A11, SMARCE1, SMC1A, SNRPA, SNX17, SNX27,
SNX6, SOCS6, SREBF1, SRP72, SRPK1, SSH1, STEAP3, STMN1, SUPT16H, TBC1D14, TBC1D9B, TBL1X, TCF25, TGM2, THAP5, THOC2, THRAP3, TIMELESS, TM4SF18, TMX3, TNS4, TOMM20, TOP2B, TPR, TRIB3,
TSPAN14, TTC19, TUBB, TUT4, TWSG1, UBA2, UNC13A, URB1, USP13, UTP18, VEZF1, VSNL1, WDR18, WNT16, XPNPEP1, XPOT, XRCC6, YARS1, ZBTB10, ZFC3H1, ZMYM3, ZNF33A, ZNF638, ZNF639, ZNF704

Study: GSE56788
